Organism: Homo sapiens
Source: Harmonizome dataset LINCS L1000 CMAP Signatures of Differentially Expressed Genes for Small Molecules
Set type: small molecule perturbation
Association: gene-small molecule associations by differential expression of gene following small molecule perturbation
Measurement: gene expression by L1000 assay

Increased expression (65):
TIAM1 AKR7A3 MAN1C1 STK10 H2BC12 OSBPL10 ASS1 GSTZ1 H2AC6 WDR19 EPS8 EFHC1 NID2 BTBD3 CEBPA HPSE CHST2 H1-2 FOSB PAPSS2 1060P11.3 MATN2 HIP1R MTSS1 TENT5A
ZFP36 COL9A1 H2BC21 NR4A2 FYN VWA5A GATA3 RCBTB1 GPRC5B KIF2C FCGBP PXDN TMSB15A NELL2 PSIP1 TXNIP ATF3 FRZB STXBP1 E2F2 MUC5B SAT1 ITPRID2 INSM1 PTCH1
SPINK4 CDKN2A CREG1 VNN1 REG1A H2BC5 LGALS4 HEBP1 MUC2 H2BC12L SATB1 TBC1D31 DHTKD1 TFAP2A PRKAR2B

Decreased expression (86):
- PLP2 (proteolipid protein 2)
- ALCAM (activated leukocyte cell adhesion molecule)
- GLIPR1 (GLI pathogenesis related 1)
- EGFR (epidermal growth factor receptor)
- TACSTD2 (tumor associated calcium signal transducer 2)
- MOK (MOK protein kinase)
- TPM1 (tropomyosin 1)
- NOP16 (NOP16 nucleolar protein)
- COL1A1 (collagen type I alpha 1 chain)
- CFLAR (CASP8 and FADD like apoptosis regulator)
- NME4 (NME/NM23 nucleoside diphosphate kinase 4)
- FAIM (Fas apoptotic inhibitory molecule)
- THBS1 (thrombospondin 1)
- MRPL15 (mitochondrial ribosomal protein L15)
- LIMCH1 (LIM and calponin homology domains 1)
- PYCR1 (pyrroline-5-carboxylate reductase 1)
- GULP1 (GULP PTB domain containing engulfment adaptor 1)
- CCND1 (cyclin D1)
- APOD (apolipoprotein D)
- HOXC6 (homeobox C6)
- LSM5 (LSM5 homolog, U6 small nuclear RNA and mRNA degradation associated)
- FOLR1 (folate receptor alpha)
- BIRC3 (baculoviral IAP repeat containing 3)
- SEMA3C (semaphorin 3C)
- MAPK13 (mitogen-activated protein kinase 13)
- MAL (mal, T cell differentiation protein (MAL blood group))
- EDN1 (endothelin 1)
- IGHM (immunoglobulin heavy constant mu)
- PPP1R14B (protein phosphatase 1 regulatory inhibitor subunit 14B)
- VCAN (versican)
- EMP3 (epithelial membrane protein 3 (MAM blood group))
- MARCKS (myristoylated alanine rich protein kinase C substrate)
- UAP1 (UDP-N-acetylglucosamine pyrophosphorylase 1)
- IL6 (interleukin 6)
- ECM1 (extracellular matrix protein 1)
- INHBA (inhibin subunit beta A)
- C1orf116 (chromosome 1 open reading frame 116)
- STARD13 (StAR related lipid transfer domain containing 13)
- S100A4 (S100 calcium binding protein A4)
- ENC1 (ectodermal-neural cortex 1)
- C6orf62 (chromosome 6 open reading frame 62)
- PLBD1 (phospholipase B domain containing 1)
- LOX (lysyl oxidase)
- CXCL1 (C-X-C motif chemokine ligand 1)
- NFATC3 (nuclear factor of activated T cells 3)
- MAFB (MAF bZIP transcription factor B)
- RASGRP1 (RAS guanyl releasing protein 1)
- CLDN8 (claudin 8)
- CA12 (carbonic anhydrase 12)
- SLPI (secretory leukocyte peptidase inhibitor)
- NETO2 (neuropilin and tolloid like 2)
- XBP1 (X-box binding protein 1)
- MAGEA3 (MAGE family member A3)
- ICAM1 (intercellular adhesion molecule 1)
- NFKBIA (NFKB inhibitor alpha)
- AK4 (adenylate kinase 4)
- PLAT (plasminogen activator, tissue type)
- IL32 (interleukin 32)
- ANPEP (alanyl aminopeptidase, membrane)
- ANXA1 (annexin A1)
- POSTN (periostin)
- TUBB6 (tubulin beta 6 class V)
- KRT19 (keratin 19)
- FOSL1 (FOS like 1, AP-1 transcription factor subunit)
- CYTH1 (cytohesin 1)
- IGL (immunoglobulin lambda locus)
- MAGEA6 (MAGE family member A6)
- CX3CL1 (C-X3-C motif chemokine ligand 1)
- NMI (N-myc and STAT interactor)
- NIBAN1 (niban apoptosis regulator 1)
- HSPE1 (heat shock protein family E (Hsp10) member 1)
- PTX3 (pentraxin 3)
- STC2 (stanniocalcin 2)
- SFN (stratifin)
- EGF (epidermal growth factor)
- CYP1B1 (cytochrome P450 family 1 subfamily B member 1)
- CD52 (CD52 molecule)
- CXCL8 (C-X-C motif chemokine ligand 8)
- FKBP14 (FKBP prolyl isomerase 14)
- IGFBP3 (insulin like growth factor binding protein 3)
- ZBTB38 (zinc finger and BTB domain containing 38)
- SORBS3 (sorbin and SH3 domain containing 3)
- TM4SF1 (transmembrane 4 L six family member 1)
- RGS4 (regulator of G protein signaling 4)
- CCL2 (C-C motif chemokine ligand 2)
- IFI44 (interferon induced protein 44)

Gene set: BRD-K01436366_XMD-1150_HA1E_24_h_3.33_um
